# VRK3 knockdown 96h HT29

Organism: Homo sapiens
Source: Enrichr library L1000 Kinase and GPCR Perturbations
Set type: genes differentially expressed after knockdown, knockout, mutation or overexpression of the named gene
Resource: https://clue.io/

Up-regulated or higher (300):
AAK1 ABCF2 ACOX3 ADAMTS12 ADAMTS20 ADRB2 ALAD ALKBH1 ANGPT1 APBA1 APOC4 ARHGAP1 ARHGAP35 ARR3 ART1 ATP10A ATP2B2 BCL2L10 BFSP2 BPNT1 BTN1A1 CACNB2 CACTIN CAV1 CCDC33
CCDC71 CCDC82 CCDC85B CCR8 CCT8L2 CD4 CDKAL1 CDKN2A-AS1 CEACAM4 CFAP410 CFAP74 CHST5 CNNM2 COL19A1 CPLANE2 CPVL CREBBP CRYBA4 CST8 CTAGE1 CTNNA3 CYLC1 CYP2C19 CYSLTR2 DAPK2
DBF4B DBT DCAF13 DCAF4 DCC DCTN1 DGKG DKFZP547G183 DMPK DNAJA4 DNAJB5 DNM1 DPH2 DSTYK EAPP EDEM1 EEF1A1 EEF2KMT ELP6 ERC1 ERC2-IT1 ERN1 ERN2 EVL FAM182B
FCGR1BP FIG4 FKBP9 FLJ11292 FRMD8 FTSJ1 GABRG2 GADD45B GAPDH GBF1 GBX1 GDF9 GJC2 GLRX3 GML GPATCH4 GPR6 GPR75 GRB10 GREB1 GRHL2 GSN-AS1 GUCY2D GUK1 HIC2
HOXA3 HSD17B10 HSD3B1 HSF2BP HSPB1 HTR4 HUWE1 ICOS IFNA2 IGHMBP2 IGKC IKZF1 IL13RA1 INTS11 INTS14 KCNH1 KCNJ14 KIAA0319 KIAA1654 KIR2DL3 KIR2DL4 KIR2DL5A KIR2DS2 KIR2DS5 KLHL35
KMT2D KRT19P2 KRT38 KRTAP5-9 KSR1 LDLR LINC00260 LINC01558 LINC01565 LINS1 LLGL1 LMAN1 LOC157562 LOC389906 LOC441601 LOC730227 LPAL2 LYPD3 LYZL6 MASP1 MAU2 MC2R MCF2 MEPE MINDY2
MKRN3 MMP27 MOCS3 MORN1 MRM1 MRPL24 MRTFA MST1L MT4 MTMR2 MTNR1B MUTYH MYLK NARF NCDN NCR1 NECAP1 NEURL1 NFRKB NHLH1 NIPAL3 NOVA2 NR4A1 NR6A1 NSL1
NUDC OCLM OPN1SW OPRM1 OR1A2 OR2J2 OR6A2 OR7C1 OR7C2 OR7E19P OR7E24 PABPC1 PCDH11Y PHF24 PKNOX2 PLSCR2 PMFBP1 POLR1E POLR2K PPARD PPIL2 PPP1R37 PRDM11 PRKCG PSG11
PSMD4 QPCTL R3HCC1 RABEPK RAC3 RBFA RGSL1 RNF40 RPAP1 RPL17 RPL19 RPL21 RPL23A RPL3 RPL32 RPL39 RPL41 RPL7 RPL7A RPLP0 RPS10 RPS18 RPS20 RPS23 RPS24
RPS27 RPS2P45 RPS4X RPSA RRH RRP8 S100A5 SARS2 SCAND2P SCUBE3 SDHD SF3A3 SIK2 SLC1A4 SLC49A3 SLC4A5 SLC5A4 SLC6A5 SLC7A4 SLC8A2 SLC9A5 SLCO2A1 SMARCA2 SMIM2 SPACA1
SPAM1 SPRING1 SREBF2 SSR1 SSX3 SSX7 ST3GAL2 ST3GAL5 STRADA SUGP2 SULT1B1 SUPT3H SUPT4H1 SYT12 TAAR5 TAF1 TAF9B TAFAZZIN TAS2R8 TBC1D17 TBC1D19 TBX5 TCTN1 TDRKH TESPA1
THTPA TM9SF2 TMEM143 TNKS TPMT TRPC3 TTLL5 TTLL7 UNC5C UTP11 VAC14 VPS37A VRTN WASF3 WNT2B WRNIP1 YJU2 ZIC4 ZIM2 ZNF280A ZNF362 ZNF576 ZSCAN32 ZSWIM1 ZZEF1

Down-regulated or lower (300):
CEP72, SEMA3D, ILRUN, TNFRSF21, ABCB6, VWA7, LSM5, FOXC2, IRGC, TMLHE, MAPK4, CRYGA, TUBA4A, SQSTM1, DPY19L1P1, CIRBP, DERA, CASP3, SCN11A, MYO1B, ADGRF1, RIOX1, TXNRD2, ITGB5, UBE3B,
KLHL23, USP46, KIF11, PPARA, HTR7P1, FBXL6, CLDN11, SLC34A1, ZNF205, SLC5A6, VANGL1, IARS2, GPR162, HMHB1, TACSTD2, B3GALT1, TLE1, MYO7B, CHRNA4, WASL, APAF1, HJURP, HBP1, GOLGA2P5, OPRL1,
TLR6, LFNG, THAP7, UBE2D2, KLHL22, FOXJ2, PKMYT1, PWP1, FAM13C, MTNR1A, ICMT, FAN1, FOLR3, CDC42, THADA, PLA2R1, TUG1, BCL2, PLA2G2F, TAOK3, RS1, ABCC9, UBXN7, AKAP5, AGL,
LRRC75B, ANKRD53, GPSM3, PRDM16, SLPI, UBE3C, MRPS14, DSG1, MELK, SSTR5, DHX58, ITCH, SFT2D2, FOXE3, PYGL, GPR135, PDIA2, CCNH, BAZ2B, STX2, CDK1, UGGT1, P2RX3, CYCS, TNFSF8,
H1-1, RND1, ARMCX6, AHNAK2, LRFN4, RPE65, PECR, ARSD, EIF2AK1, ANXA4, TRMT44, AVL9, TULP2, CDC25A, SIX5, ANP32A, SOX14, RABGAP1L, POU1F1, CCDC134, GIT2, LOC100287590, P2RX2, CDC6, TUBG2,
RPGRIP1, ZMYM4, MGST3, PSME2, RPN1, CORO2A, ATP1B3, PRPS1L1, GNPDA1, MFAP3L, MSR1, PTGDR, TMED2, PLEKHH3, ZNF467, LIN7A, BID, ITGB8, RPRD2, GRIK3, IDE, KRT76, TEDAR, ERO1A, ERBB2,
ACADS, DYNC1I1, BRAF, FBLN1, PLA2G15, PPP2R1B, LIN28A, BCO1, ZBTB14, PPP3CB, SRBD1, DGKQ, SKIC8, SHH, EBF2, CCND3, ZFP37, INPP5K, PCDHGA11, MYLK3, H3C7, GP2, INTS15, STARD7, MYEF2,
MNX1, RAD51, MTR, SNPH, PLAAT2, PCYT1B, SLC22A2, ARSB, CFAP46, KRTAP4-7, BMP15, LOC282997, TREH, GPR107, GPR68, CIAPIN1, RITA1, CSF2RA, CCL13, LGALS8, CYB561, CUL3, DTL, NAGLU, CLN6,
PBRM1, CAPN1, GPR27, NELL1, OLFML1, ADRA1A, CEP162, PYGO1, ACHE, MAPK13, TEX13A, HMGB3P1, GTF2A2, ARL6IP4, ASB9, USP22, SLC25A30, PRKAA2, SAA3P, MLLT1, LONRF3, LOC100287483, HDHD3, SOCS7, VAV2,
TBL1Y, STK38, TMCO1, RAPGEF1, SLC19A3, OR3A2, DDT, OXSR1, LMTK2, KLKB1, LARP7, SPX, RHBDD3, BLTP3B, TREX1, SUZ12, OR2H2, FBXO4, PREX2, ZNF771, GRINA, CRKL, FOXL1, ZNF225, ZBTB7C,
CNGB1, RTEL1, TIMELESS, PEPD, CLSPN, LAMB4, SLC19A4P, SCCPDH, WASHC4, PSPN, MILR1, HIC1, PPAT, INSL6, DSCC1, CALB2, FOXD3, INVS, TSSK1B, EIF4G2, ANKS1B, TTLL3, IFNA6, GYPE, DNMT3L,
FRS3, KRT84, PISD, UBE2N, FBXO24, PCDHA2, MBL1P, PSMD9, H4C6, IGHA1, E2F1, QRICH1, MAPK11, ZNF157, IFNA5, ASIP, MRM2, SET, PRDM9, AMOT, PTPN9, KLK15, SIGLEC8, TOP3B, STEEP1
